Set: Rutin (trihydrate)_H4
Species: Homo sapiens
Database: Harmonizome dataset Tahoe Therapeutics Tahoe 100M Perturbation Atlas
Description: Rutin (trihydrate) perturbation in H4 cell line (Tahoe Therapeutics)
Set type: drug perturbation
Association: gene-drug perturbation associations by differential expression of gene following drug perturbation
Measurement: gene expression by RNA-seq

Increased expression (100):
- COL6A3 (collagen type VI alpha 3 chain)
- HSPA5 (heat shock protein family A (Hsp70) member 5)
- FNDC3B (fibronectin type III domain containing 3B)
- EGFR (epidermal growth factor receptor)
- HSP90AB1 (heat shock protein 90 alpha family class B member 1)
- SMAD3 (SMAD family member 3)
- MYH9 (myosin heavy chain 9)
- TRIO (trio Rho guanine nucleotide exchange factor)
- DGKD (diacylglycerol kinase delta)
- LOXL2 (lysyl oxidase like 2)
- NDRG1 (N-myc downstream regulated 1)
- CXCL8 (C-X-C motif chemokine ligand 8)
- KCNMA1 (potassium calcium-activated channel subfamily M alpha 1)
- MAP4K4 (mitogen-activated protein kinase kinase kinase kinase 4)
- CADM1 (cell adhesion molecule 1)
- EXT1 (exostosin glycosyltransferase 1)
- CANX (calnexin)
- AKAP12 (A-kinase anchoring protein 12)
- OGA (O-GlcNAcase)
- MACF1 (microtubule actin crosslinking factor 1)
- GBE1 (1,4-alpha-glucan branching enzyme 1)
- ERRFI1 (ERBB receptor feedback inhibitor 1)
- ELL2 (elongation factor for RNA polymerase II 2)
- AHNAK (AHNAK nucleoprotein)
- STC1 (stanniocalcin 1)
- LPP (LIM domain containing preferred translocation partner in lipoma)
- FAM13A (family with sequence similarity 13 member A)
- PPFIBP1 (PPFIB scaffold protein 1)
- SBF2 (SET binding factor 2)
- FLNA (filamin A)
- HELZ (helicase with zinc finger)
- IGF2BP3 (insulin like growth factor 2 mRNA binding protein 3)
- COG5 (component of oligomeric golgi complex 5)
- TNS3 (tensin 3)
- DST (dystonin)
- PLEC (plectin)
- SAMD4A (sterile alpha motif domain containing 4A)
- ATP13A3 (ATPase 13A3)
- ANKRD11 (ankyrin repeat domain 11)
- MGAT5 (alpha-1,6-mannosylglycoprotein 6-beta-N-acetylglucosaminyltransferase)
- SHB (SH2 domain containing adaptor protein B)
- ANO6 (anoctamin 6)
- NAMPT (nicotinamide phosphoribosyltransferase)
- KLF7 (KLF transcription factor 7)
- PALM2AKAP2 (PALM2 and AKAP2 fusion)
- TNNC1 (troponin C1, slow skeletal and cardiac type)
- HSPA8 (heat shock protein family A (Hsp70) member 8)
- PJA2 (praja ring finger ubiquitin ligase 2)
- TNIP1 (TNFAIP3 interacting protein 1)
- AVL9 (AVL9 cell migration associated)
- INHBA (inhibin subunit beta A)
- MICAL2 (microtubule associated monooxygenase, calponin and LIM domain containing 2)
- GOLGB1 (golgin B1)
- NEDD4L (NEDD4 like E3 ubiquitin protein ligase)
- LRRC49 (leucine rich repeat containing 49)
- BACE2 (beta-secretase 2)
- TNFRSF10B (TNF receptor superfamily member 10b)
- COL5A1 (collagen type V alpha 1 chain)
- MSN (moesin)
- SEC24D (SEC24 homolog D, COPII component)
- JARID2 (jumonji and AT-rich interaction domain containing 2)
- HIVEP2 (HIVEP zinc finger 2)
- DYNC1H1 (dynein cytoplasmic 1 heavy chain 1)
- HUWE1 (HECT, UBA and WWE domain containing E3 ubiquitin protein ligase 1)
- NPM1 (nucleophosmin 1)
- HDLBP (high density lipoprotein binding protein)
- PRELID2 (PRELI domain containing 2)
- APP (amyloid beta precursor protein)
- TTC3 (tetratricopeptide repeat domain 3)
- SPTBN1 (spectrin beta, non-erythrocytic 1)
- RTN4 (reticulon 4)
- FLNB (filamin B)
- ETS1 (ETS proto-oncogene 1, transcription factor)
- GOLGA3 (golgin A3)
- ZC3H11A (zinc finger CCCH-type containing 11A)
- HNRNPA2B1 (heterogeneous nuclear ribonucleoprotein A2/B1)
- SMYD3 (SET and MYND domain containing 3)
- HOOK2 (hook microtubule tethering protein 2)
- ABCA1 (ATP binding cassette subfamily A member 1)
- SETD5 (SET domain containing 5)
- ANKRD17 (ankyrin repeat domain 17)
- SEC31A (SEC31 homolog A, COPII component)
- MYOF (myoferlin)
- PABPC1 (poly(A) binding protein cytoplasmic 1)
- SEC61A1 (SEC61 translocon subunit alpha 1)
- GLIS3 (GLIS family zinc finger 3)
- RERE (arginine-glutamic acid dipeptide repeats)
- TEAD1 (TEA domain transcription factor 1)
- ATXN1 (ataxin 1)
- CORO1C (coronin 1C)
- TPM3 (tropomyosin 3)
- ZNF292 (zinc finger protein 292)
- MARCHF6 (membrane associated ring-CH-type finger 6)
- ADAM17 (ADAM metallopeptidase domain 17)
- YEATS2 (YEATS domain containing 2)
- CLTC (clathrin heavy chain)
- ASPH (aspartate beta-hydroxylase)
- COPB1 (coat protein complex I subunit beta 1)
- WWTR1 (WW domain containing transcription regulator 1)
- GPR107 (G protein-coupled receptor 107)

Decreased expression (100):
- GAPDH (glyceraldehyde-3-phosphate dehydrogenase)
- TMSB10 (thymosin beta 10)
- FTL (ferritin light chain)
- IGFBP3 (insulin like growth factor binding protein 3)
- MT2A (metallothionein 2A)
- VIM (vimentin)
- B2M (beta-2-microglobulin)
- NALF1 (NALCN channel auxiliary factor 1)
- ZC3HAV1 (zinc finger CCCH-type containing, antiviral 1)
- HLA-B (major histocompatibility complex, class I, B)
- PTMA (prothymosin alpha)
- RPS6 (ribosomal protein S6)
- NLGN1 (neuroligin 1)
- IGFBP5 (insulin like growth factor binding protein 5)
- POTEF (POTE ankyrin domain family member F)
- RPL35A (ribosomal protein L35a)
- PDE4D (phosphodiesterase 4D)
- HSP90B1 (heat shock protein 90 beta family member 1)
- RPS8 (ribosomal protein S8)
- NUCKS1 (nuclear casein kinase and cyclin dependent kinase substrate 1)
- TPM4 (tropomyosin 4)
- GRB10 (growth factor receptor bound protein 10)
- HLA-A (major histocompatibility complex, class I, A)
- FN1 (fibronectin 1)
- TPI1 (triosephosphate isomerase 1)
- EGR1 (early growth response 1)
- IGF2 (insulin like growth factor 2)
- RPS13 (ribosomal protein S13)
- TPT1 (tumor protein, translationally-controlled 1)
- SEC61G (SEC61 translocon subunit gamma)
- SMC4 (structural maintenance of chromosomes 4)
- IFIT2 (interferon induced protein with tetratricopeptide repeats 2)
- ACTG1 (actin gamma 1)
- RPL28 (ribosomal protein L28)
- PRSS23 (serine protease 23)
- RPS19 (ribosomal protein S19)
- ENO2 (enolase 2)
- S100A9 (S100 calcium binding protein A9)
- RPLP2 (ribosomal protein lateral stalk subunit P2)
- WSB1 (WD repeat and SOCS box containing 1)
- RPLP1 (ribosomal protein lateral stalk subunit P1)
- CHCHD2 (coiled-coil-helix-coiled-coil-helix domain containing 2)
- PFN1 (profilin 1)
- RPL23 (ribosomal protein L23)
- S100A6 (S100 calcium binding protein A6)
- GNAS (GNAS complex locus)
- RPL34 (ribosomal protein L34)
- IFIT3 (interferon induced protein with tetratricopeptide repeats 3)
- RPL9 (ribosomal protein L9)
- SEMA3A (semaphorin 3A)
- RPL37A (ribosomal protein L37a)
- P4HB (prolyl 4-hydroxylase subunit beta)
- TOP2A (DNA topoisomerase II alpha)
- RPL31 (ribosomal protein L31)
- SPARC (secreted protein acidic and cysteine rich)
- RPS27A (ribosomal protein S27a)
- TIMP1 (TIMP metallopeptidase inhibitor 1)
- RPL12 (ribosomal protein L12)
- KCNQ5 (potassium voltage-gated channel subfamily Q member 5)
- EIF1 (eukaryotic translation initiation factor 1)
- RPS21 (ribosomal protein S21)
- DDX60 (DExD/H-box helicase 60)
- CTSD (cathepsin D)
- SH3BGRL3 (SH3 domain binding glutamate rich protein like 3)
- MT1X (metallothionein 1X)
- CBX3 (chromobox 3)
- H3-3B (H3.3 histone B)
- RPLP0 (ribosomal protein lateral stalk subunit P0)
- RPS16 (ribosomal protein S16)
- TIMP3 (TIMP metallopeptidase inhibitor 3)
- HILPDA (hypoxia inducible lipid droplet associated)
- ZNF804A (zinc finger protein 804A)
- ASTN2 (astrotactin 2)
- LMNA (lamin A/C)
- RPS14 (ribosomal protein S14)
- NAALADL2 (N-acetylated alpha-linked acidic dipeptidase like 2)
- RACK1 (receptor for activated C kinase 1)
- LGALS1 (galectin 1)
- CCND1 (cyclin D1)
- PKM (pyruvate kinase M1/2)
- SCLT1 (sodium channel and clathrin linker 1)
- CENPE (centromere protein E)
- RPL18 (ribosomal protein L18)
- CYP1B1 (cytochrome P450 family 1 subfamily B member 1)
- CLMP (CXADR like cell adhesion molecule)
- LOC102724023 (glutamine amidotransferase class 1 domain containing 3B)
- RIGI (RNA sensor RIG-I)
- RPS24 (ribosomal protein S24)
- ASPM (assembly factor for spindle microtubules)
- CKAP4 (cytoskeleton associated protein 4)
- HSP90AA1 (heat shock protein 90 alpha family class A member 1)
- TUBB4B (tubulin beta 4B class IVb)
- PMAIP1 (phorbol-12-myristate-13-acetate-induced protein 1)
- DHRSX (dehydrogenase/reductase X-linked)
- RPL36 (ribosomal protein L36)
- TGFBI (transforming growth factor beta induced)
- ENO1 (enolase 1)
- RPS3 (ribosomal protein S3)
- CA9 (carbonic anhydrase 9)
- CYB5R3 (cytochrome b5 reductase 3)
